Organism: Homo sapiens
Source: Harmonizome dataset Carcinogenome Chemical Perturbation Carcinogenicity Signatures
Set type: small molecule perturbation
Association: gene-small molecule perturbation associations by differential expression of gene following small molecule perturbation
Measurement: gene expression by L1000 assay

Increased expression (49):
CIAO3, SPAG4, COMP, ECH1, PRKCQ, AXIN1, MAST2, SNAP25, DCUN1D4, STX4, BICD1, KDM5A, SLC28A3, IKBKE, CDH11, TBX2, SP4, PRODH2, GABRG2, SLC6A5, ST7L, KCNB2, CRMP1, SAMD4B, KREMEN2,
CNPY3, NEUROG1, CD200, FRMD1, TRAIP, RAD54L, OVOL1, SCG3, ZNF550, AHDC1, NLGN4Y, BCL2L14, AP1B1, EIF2B3, CCDC91, MYOZ3, COLQ, CACNB1, RGS7, NALF2, DDX10, TM7SF3, LSG1, SYN1

Decreased expression (19):
HMG20B, GDF15, CDC25B, TXNDC9, CCNB1, CHIC2, UFM1, BASP1, BAG3, CANT1, MELK, RBM15B, MCOLN1, ZFYVE16, JPT1, NUP85, MYO5A, NCOA6, RPS5

Gene list: CRCGN016_MCF10A.WT.HP_24H:N09
nitrofural 10.87 um perturbation at 24 h in MCF10A.WT.HP (Carcinogenome)
